# Rnaseq Protected Bap1 Mesc GSE120413 3

Organism: Mus musculus
Source: Enrichr library RNAseq Automatic GEO Signatures Mouse
Set type: genes differentially expressed between conditions of a GEO RNA-seq study

Up-regulated or higher (250):
Lasp1 Aqp3 H2-D1 Arhgef17 Slc22a23 Gpc1 Hspa1b Schip1 Pgs1 Lgals3 Bcl2l1 Pltp Dusp14 Sfmbt2 Anxa2 2210409E12Rik Prr5l Ptpn14 2200002D01Rik Tppp3 Gab2 Myo1c Kremen1 Pmp22 Zmiz1
Cited1 Afdn Slc2a3 Lpp Vcl Tcn2 Msn Klhl13 Crim1 Igf2 Bex1 Phldb2 Igf1r Prss8 Cyp1b1 Acta2 Nuak1 Ckb Tcf12 Kank2 Unc5b Morf4l2 Wnt9a Wls Tapbp
Cited2 Dpysl3 Rusc2 Zfp750 Bmp1 Neo1 Map1b Limd2 Serpine2 Id1 Mprip Gli3 Jun Ube2h Shroom2 Bcor Id3 Itga5 Samd4 Abca3 Pfkfb3 Scpep1 Gpc4 Cdkn1a Cnn2
Dag1 Krt18 Fam107b Ghr Lats2 Egfr Cdh2 Gsn Grip1 Kif1a Bahd1 Jph2 Flnb S100a13 Fgfr2 Pdlim1 Gprc5a Zwint Ltbp1 Myh10 Pid1 Nr6a1 Mapkapk2 Csrp1 Amotl2
Efemp1 Scarf2 Rptor Sulf1 Lrp2 Dsp Fxyd6 Hspa1a Myl12a Grb10 Parva Tead1 Rnd3 Acta1 Otud7b Adcy1 Zswim8 Krt19 Afap1 Pbxip1 Mmd Tbx3 Notch3 Cast Mid1
Rai1 Ca2 Kank1 App Tmprss2 Csf1 Afap1l2 St3gal5 Utrn Pik3ip1 Serpine1 Amot Itga3 Msi2 Prom1 Pdgfa Plekhg2 Vgf Arl4c Pea15a Nnat Krt7 Sparc Fras1 AI661453
Mtmr4 Vgll3 Clcn5 Kirrel1 9530068E07Rik Sox4 Col4a2 Ccn1 Galnt10 Erdr1x Sema3e Vim Vgll4 Arhgap23 Dbn1 Elobl Usp26 Lzts2 Tro Rbms1 Cavin1 Gprc5c Dsc2 Fhl1 Igfbp3
Cryab Thbs1 Myadm Col18a1 Mrc2 Colec12 Pdgfb Gbp2 Tuba1a Glipr2 Col4a1 Tax1bp3 Cttnbp2nl Radil Lrrfip1 Tnrc18 Myh9 Rhox6 Tpm1 Col5a1 Tagln Foxm1 Rhox9 Farp1 Pakap
Cald1 Pxdn Rhox5 S100a10 Epb41l4a Scube3 Spp1 Tmem43 Bin1 Myof Anxa6 Rragd Ilk Prss23 Nid1 Tacstd2 Tmem127 Ddx3y Fndc3b Sec16a Cd68 Arhgap21 Tinagl1 Tpm4 Sptbn1
Lrrn4 Ahnak2 Bex3 Anxa1 Camk2d Ahnak Basp1 Sdc3 Slc6a8 Erc1 Kidins220 Adgrl2 Calcoco2 Tspan9 Flnc Podxl Septin4 S100a11 Rere Prtg Fosl2 Irs2 Krt8 Anxa3 Cacna1g

Down-regulated or lower (250):
Abcc4, Abcg1, Abhd8, Acacb, Acsf2, Acsl1, Actn3, Adad2, Adarb2, Adgrg1, Aip, Ak2, Akr1b1, Aldh2, Aldh9a1, Alpk3, Alyref, Angel1, Ano8, Ano9, Anpep, Ap1s3, Apela, Aplp1, Arrdc2,
Atp1b2, Bahcc1, Bend3, Bin2, Blvrb, C2cd5, Calr, Caprin2, Cbr3, Cbx2, Ccdc137, Ccdc40, Ccne1, Cd59b, Celsr3, Cfdp1, Chchd2l2, Chd1l, Clstn3, Cnpy1, Colgalt1, Coq8a, Cripto, Crybg2, Cubn,
Cyb5b, Ddx10, Ddx19b, Ddx39a, Ddx4, Deptor, Derl3, Des, Dhcr7, Dhdh, Dhodh, Dhrs7, Dhx9, Dido1, Dll3, Dmc1, Dna2, Dnase2a, Dnmt3a, Dppa5a, Ece2, Eif4a3, Elavl3, Elf3, Engase,
Enpp2, Enpp3, Epas1, Etv4, Exoc3l, Fasn, Fbln2, Fcho1, Fdps, Fgf4, Fgfr4, Fkbp11, Gcsh, Ggct, Gm17131, Gm17132, Gm42669, Gm42927, Gm4366, Gna14, Gpd1l, Gpt2, Gpx2, Gsdmd, Gtpbp3,
Gusb, H2az1, Hes6, Hif3a, Hsd17b11, Hsd17b7, Hsp90b1, Hspa5, Idi1, Ifi30, Igf2bp3, Igsf8, Insig1, Ints10, Irf2bpl, Itgb7, Itpk1, Ivd, Jak3, Kirrel2, Lama1, Ldha, Liph, Lrp11, Lrrc45,
Lss, Ly75, Mapre2, Mast3, Mat2a, Mcl1, Mfng, Mkrn1, Mpv17l2, Mpzl2, Mrpl34, Msmo1, Mthfd2, Mvd, Myh14, Mymx, Ndrg2, Niban1, Nip7, Nkx6-3, Nos3, Nqo2, Nsun2, Nup133, Nup93,
Ogfod1, Oplah, P4ha1, Padi3, Paip2b, Pck2, Pcolce2, Pdk1, Pdk2, Pecr, Per1, Pfkl, Pfkm, Pgk1, Pipox, Piwil2, Pla2g5, Pla2g7, Plcg2, Plekhb1, Plk5, Pnp, Pnp2, Pnpo, Rpa2, Polr1b,
Pou5f1, Ppa1, Ppif, Ppm1j, Prex1, Prss41, Psat1, Pycr1, Pycr3, Qdpr, Rangrf, Rarg, Rasip1, Rcn3, Reep6, Rfng, Rfwd3, Rhebl1, Ripk3, Rtn2, Saxo6, Scd1, Scd2, Sfrp1, Siae,
Skap2, Slc1a3, Slc25a15, Slc25a23, Slc26a2, Slc29a1, Slc29a4, Slc38a10, Slc43a1, Slc4a8, Slc7a5, Smagp, Spry4, Sptbn4, Srl, Ssbp4, Ssc4d, St6galnac6, Stag3, Stk38, Syce2, Syk, Taf13, Tars3, Tbc1d16,
Tcf15, Tet1, Tex15, Tlcd3b, Tmem72, Tnc, Tomm5, Trf, Trh, Ttc39b, Tuba4a, Txnip, Ubr7, Unc13a, Urah, Usp28, Utf1, Vsig10, Wdfy1, Wfdc2, Xkr5, Zbtb32, Zcwpw1, Zfp217

Study: GSE120413
